Organism: Homo sapiens
Source: Enrichr library RNAseq Automatic GEO Signatures Human
Set type: genes differentially expressed between conditions of a GEO RNA-seq study

Up-regulated or higher (250):
FCHO1, RASSF1, PNP, PSG9, BRF2, RNASEK-C17orf49, CDR2L, ABRACL, KCNJ14, MAP1LC3B, IGFBP3, LOC102724594, AMH, RTL3, ADGRG4, TRIM55, CTD-2192J16.22, CPA3, CALCR, SPEF1, FMO3, CGN, CTAGE1, TMIE, HES7,
CLDN15, PSG5, CLDN1, CCNB1IP1, ALOXE3, CTB-60B18.10, DNAJC2, VSIR, COXFA4L3, IRF3, SNRPA1, IL18, SLC25A38, ADA, C20orf204, FOXD4L4, AC005682.6, DPP4, POLR1H, RPL18, C12orf75, ID2, ABHD3, TMEM156, AOC2,
FOXD4, NUAK2, H2BC21, SUGT1, AP000275.65, FANK1, UBL5, H2AC18, LHB, BST2, MMP28, RP11-697E2.6, JMJD6, GKN2, RPLP2, EDN1, GSDMB, TRBV7-4, HSPD1, DPCD, UNC5CL, TMEM45A, RPL9P8, DAW1, TPM1,
XXBAC-BPG111L9.8, CXCL8, GZMM, HBEGF, SPNS1, SERPINE1, MYL4, CTC-435M10.3, IFI6, BLVRB, PSG7, HSPB8, AL513523.1, TMEM139, ARHGDIB, CASP4, LSM1, CLK3, DDIT3, EPB41L4A, UFM1, F2, ALKBH2, SDCBP2, CITED4,
CSF2RB, TSPAN8, LRRC75A, FGF1, CATSPERQ, COL1A1, H4C8, RABGGTB, NBDY, CLIC2, METRNL, MCMDC2, DEF6, RP11-330H6.5, HMGN5, TSPAN13, NFKBIE, MRPS35, CDK7, VXN, SERPINI1, TMEM265, C2CD2L, FLI1, RPL21,
HBE1, RPL9, DOK3, CLIC5, H2BC18, GUCA1B, ARRDC4, HSPB1, FAM3D, TNFAIP3, AOC3, RP1-186E20.1, TNNC1, INHBE, C11orf96, LPXN, CRNN, PRKRIP1, ARMCX2, MLLT11, ZNF473, INO80B-WBP1, AEN, PSG1, SPINT1,
BCAN, TRIM74, BRICD5, GADD45A, ZNF804A, NIFK, TIMM10, TFEC, INTS6L, CARD16, TAF12, ZNF296, CXCL1, PSG8, MLF1, NBEAP3, AHSA1, POLR1D, OVGP1, WNK4, CTD-2369P2.12, NTN4, GJA1, EEF1AKMT1, LCN10,
ADM5, RP11-542C16.2, SERPINB7, ITGB2, PRR13, H4C9, KCNAB3, LBHD1, MED10, PYY2, H2BC6, RASL10A, UQCRH, PYURF, RND1, CXCL16, ELF3, PRKAB1, F11R, TCP10L, SRGN, PSG4, HUS1B, CYSTM1, CDK18,
H3C10, H1-2, PDRG1, CYP2J2, CSKMT, H2AC19, NOP16, HSPA1A, H4C14, ANKRD1, SMIM11B, COL8A1, H2AC6, CHCHD10, CTSC, TRBV6-5, AC110615.1, CHORDC1, FKBP4, ITLN1, H2BC5, MAP3K14, AL513523.2, TRNP1, ID3,
PMEL, RPS28, FGF22, TUBA4A, IGKC, COL20A1, TAFA2, MRPL4, AC006011.4, HSPA4L, RPS12, ZNF204P, CDC37, ZACN, CST6, CRB2, CKS2, NFKB2, COMT, P2RY11, LUM, ATOX1, ZFAND2A, YDJC, NDUFB9

Down-regulated or lower (250):
MB, TRIB2, DDX60, ANGPTL2, COL6A3, CNIH3, SCD, AC079753.4, GPR68, STMN3, ZBTB7C, AFAP1, RASA1, OLFML2A, MAP4K4, DHFRP1, ADAM8, PRICKLE2, SH3TC2, THSD4, HELZ2, PPL, THNSL1, LRP4, LTBP2,
IRF2BPL, CRISPLD2, MYOF, PRRX1, MDGA1, ANKRD30BL, CELSR2, SORCS2, ABCC3, ARSD, KIRREL1, CLDN2, ISM1, POGLUT3, ARHGAP32, DOCK9, CYP1B1, TMCC3, MPDZ, PADI3, SREBF1, HEATR6, WNT7B, SERPINA1, ZNF395,
POFUT4, RTL6, CAMK4, SLC6A6, RP11-162P23.2, HLA-DRA, ACOX2, ZBTB38, BTD, AC255361.1, WWTR1, H6PD, HERC3, WNT9A, SLC37A2, ADGRF5, FAM169A, AF011889.5, CCDC9B, CSF1, EMP1, PLEC, MYO18A, PBRM1, NPTXR,
DNAH2, DOCK1, LRRC3, CUL9, ARHGEF4, PCDHGB2, RNF213, LPIN1, SYNM, SIGIRR, ELOVL6, BTBD6, SEMA6B, LRRC15, BUB1B-PAK6, TP53INP2, LONRF2, IRS1, E2F7, ADAMTS12, EVC, PCDHGA4, INSIG1, AASS, FBLN7,
DMBT1, TRIL, LY75-CD302, GJA3, GDF5, LSS, PAK6, SOX9, TNC, ADGRG1, SYT2, CLSPN, C5, CLIP4, FZD1, PADI1, PPEF2, DGCR5, EHF, CHST15, PLAT, ADAMTSL2, ANK1, RETSAT, NECTIN1,
SVIL, CALHM3, PAPPA, PITPNM3, GALNT12, KIAA1671, SHH, CEP250, FAM111B, SP5, MYLK, SECTM1, OLFML2B, MEIS3P1, NHS, ADAM12, ABCG1, TP73, CDON, CA12, CIITA, EEIG1, RP11-599B13.6, ACSL5, TFCP2L1,
KCTD12, THBS2, MYH16, AHNAK, OPLAH, CDC42BPG, ZCCHC24, NAV1, APOL6, OTUB2, ZMIZ1, SHANK3, CYTH4, L1CAM, SYNJ2, CTD-2331H12.8, PLXNA1, GLI3, GNE, KRABD2, SUCLG2, SIPA1L1, RASD2, ELFN2, GJB2,
ARL4C, P2RX6, RNF144A, KRT8P47, ZBTB45P2, NRP1, COL7A1, LAMA5, IGSF3, PC, CMKLR1, APCDD1L, SYT12, PNPLA3, PROM2, PFN1P2, PLXNA4, MMP16, ARPIN, MNMIP1, PTGFRN, CYP20A1, CD22, NES, KIAA1217,
XYLB, PITPNM2, SLC5A3, ITPR3, KLF6, GNAO1, ZFYVE28, H2AC20, LTBP1, CLMP, DLG5, SLC38A4, DUSP4, STARD9, NGFR, TIMP3, PLLP, HIC1, SARDH, FAM20C, SNED1, PCDHGC5, RAB27B, SCN5A, SHISA2,
CARD10, CEMIP, TNS1, KANK2, SYNE2, HIF1A, FBXO4, RRM2, VIPR1, ADAMTS14, PLPP3, ADCY6, ARHGAP29, LAMA3, PTP4A3, APLN, TBC1D29P, PDE7B, MFSD6, LDLR, NOX5, AQP1, ITGA2, ATP8A1, NDRG1

Gene set: Combination 17-Aag Belinostat Mda-Mb-231 GSE129944 3
Study: GSE129944
